Gene list: AF-48-FX20_1uM
Species: Homo sapiens
Database: Harmonizome dataset NIBR DRUG-seq U2OS MoA Box Gene Expression Profiles
Description: Dose=1uM, Clotrimazole, Gardos channel, SK41, IK1) Channel Blockers;Angiogenesis Inhibitors;Intermediate Conductance K(Ca) 3.1 (IKCa1;Lanosterol 14alpha-demethylase Inhibitors targeting CYP51A1, KCNN4 (Novartis, 2812)
Link: https://pubchem.ncbi.nlm.nih.gov/compound/2812
Set type: drug perturbation
Association: gene-drug perturbation associations by differential expression of gene following drug perturbation
Measurement: gene expression by RNA-seq

Increased expression (17):
SERTAD1, MYL6, SELENOW, THOC6, RPS9, MZT2A, IMPDH2, PLEC, ZMPSTE24, DMD, STOML2, LGALS3BP, VAPA, LSM7, ATOX1, BAX, ENO1

Decreased expression (3):
- PABPC1L (poly(A) binding protein cytoplasmic 1 like)
- CACFD1 (calcium channel flower domain containing 1)
- TCF15 (transcription factor 15)
